Organism: Homo sapiens
Source: Enrichr library LINCS L1000 Chem Pert
Set type: genes differentially expressed after treatment with a drug or compound
Resource: https://clue.io/

Up-regulated or higher (163):
AACS ABCC3 ABHD4 ADGRG2 ALDH2 ALDOC APOD ASS1 ATP2B1 AUH BNIP3L BTG1 CALCOCO1 CBLB CCNG2 CCPG1 CD44 CD55 CDC42BPA CDKN1A CEMIP CEMIP2 CFD CLDN10 COL21A1
CPE CST1 CYFIP2 CYP51A1 DCN DHCR24 DHCR7 DNAJB2 DNAJB9 EAPP EDN3 EFNA1 EGR1 EGR3 EHD3 ELOVL5 ENO2 EZR FABP4 FADS1 FADS2 FAM50A FDFT1 FGA FGFR1
FGG FKBP1B FOLR1 FOSB FUT8 FZD7 G6PD GABARAPL1 GABARAPL2 GLRX GOLGB1 GPM6B GPR137B GSN GSTA1 GSTM3 H1-2 H2AC6 H2BC12 H2BC21 H2BC5 HBP1 HECA HLA-DPA1 HMGCR
HMGCS1 IDI1 IDS IDUA IFI27 IFI6 IFITM1 INSIG1 ISG15 ITGA10 KDM3A KIF2C LAMB2 LAMP2 LDLR LDOC1 LOC100272216 LPIN1 LTBP1 LXN MAN1A1 MAP1B MATN2 MED13L MME
MSMO1 MTMR11 MXI1 MXRA5 NPC1 NR3C1 NR4A2 NRCAM NUPR1 ORAI3 OSBPL10 PAN2 PBXIP1 PDCD4 PLAAT3 PLCB1 PLPP3 PPP3CA PRAF2 PRDX2 PROM1 PTN QPCT RAB9A RARRES1
RBKS REEP1 RHOQ RPL31 RPS4Y1 RRAGC SC5D SCD SCNN1A SELENBP1 SELENOP SEMA4C SLC12A2 SLC35E2B SLC67A1 SLC7A7 SORT1 SPG11 SPTSSA SQLE STC1 STXBP1 SULF1 SULT1A1 SULT1C2
TCIM TFE3 TFPI TM7SF2 TPP1 TRIM33 TSC22D3 TUBB2B VAT1 WASHC4 WDR45 WIPI1 YPEL5

Down-regulated or lower (205):
NOP56, PCNA, ADRB2, EXOSC9, CDCA4, ZWINT, MLLT11, MYBL2, MCM5, CKS1B, DONSON, HMGB1, ANP32A, KIF20A, TACC3, SNRPE, PSMB8, GBP1, MT1E, CDC20, DBF4, HMMR, MCM6, RFC5, HSPD1,
PA2G4, CCND1, UBE2C, KRT7, CDKN3, FABP5, NUP62, CDK4, ADISSP, CSE1L, NDC1, KIF23, CCNF, SKP2, SLC1A3, RRM1, CDK1, PLK1, MCM4, CDCA8, SMC4, ASPM, PUM3, ABCE1, AQP3,
MCM3, PRMT1, HSPB1, VRK1, CCNB2, RFC2, TRIP6, TMEM97, HELLS, FEN1, BIRC5, PTPRN2, SPRR1A, KIF15, IGFBP7, RACGAP1, STMN1, RAD51AP1, CENPA, TK1, FANCI, ANP32E, SRM, TYMS, CEP55,
HMGA1, KIF11, PTTG1, BUB1, TIPIN, TFAM, TSPAN4, FOSL1, MAD2L1, NUP85, GINS1, TTK, NCAPH, THBS1, DEPDC1, PAICS, DCK, NCAPG2, AKAP7, TOP2A, TPX2, SPATS2L, CDCA3, PLTP, RFC4,
MELK, GAL, POLR1G, RRM2, FAS, PDSS1, FGFBP1, SLC16A3, SPHK1, BMP2, YKT6, CCND2, KIF14, MCM7, NEIL3, ENO1, FST, S100A9, CCNA2, MCM2, RFC3, SPC25, GTSE1, PRC1, CALD1,
FGFR3, ALDH1A3, CENPU, DNAJC9, KIF4A, SERPINE1, RPL37A, APOBEC3B, NOLC1, HMGB2, EZH2, FUS, ECT2, S100A8, ZWILCH, ORC6, LDHB, TACSTD2, NPM1, NOP16, MCM10, NCAPG, FBL, NPM3, SMC2,
SERPINB2, COL4A2, UBE2S, RANBP1, CENPN, EIF5A, NIBAN1, ASF1B, SPDL1, DTL, EXOSC2, SNAP25, SPRR1B, CCL19, CDC6, SNRPB, PARP2, KRT17, SNRPA1, TRIP13, NUP107, LIG1, SLPI, ATAD2, DDX39A,
EXOSC8, WNT5A, FOXM1, F3, SHCBP1, DLGAP5, NDC80, HJURP, TUBB, FANCG, KIF18B, IFRD2, LMNB1, TMPO, TRIM14, EMG1, PCLAF, CDC25A, MKI67, PPIF, GINS2, NEK2, IL1RN, C1orf116, RAD51,
HOPX, BRCA1, CCN1, AURKA, PBK

Gene set: LJP005 MCF10A 24H-TG-101348-10
